# GPR62 knockdown 96h HEPG2

Organism: Homo sapiens
Source: Enrichr library L1000 Kinase and GPCR Perturbations
Set type: genes differentially expressed after knockdown, knockout, mutation or overexpression of the named gene
Resource: https://clue.io/

Up-regulated or higher (300):
ACACA, ACKR2, ACVRL1, ADGRB3, AJAP1, ALDH7A1, ALOXE3, ANKRD40, ANP32A-IT1, ANXA2P3, ARNT, ASMTL-AS1, ATG12, ATN1, ATP10A, ATP1A2, ATP8B3, AZGP1, AZGP1P1, B3GALT1, BBS7, BDKRB1, BTAF1, C3orf36, CA5B,
CACNA1E, CACNB1, CALM1, CAMK2A, CASP10, CASP4, CAV3, CBL, CCL2, CCL7, CD1C, CD44, CDC40, CDH3, CEP295, CGGBP1, CHAT, CNGA1, COQ10B, COQ8B, COX7A1, CRYGA, CSF1, CSF3, CSH1,
CSH2, CSHL1, CTNNBL1, CUL3, CYP2D6, CZIB, DBF4B, DCAF7, DCTN4, DDR1-DT, DENND4C, DIPK2B, DLAT, DLG2, DLGAP1, DNAAF5, DNAH3, DNM1, DNMT1, DOCK3, DRC4, DRICH1, DSTN, DUS2, EFHC2,
EIF3J, ELOVL5, ELP6, ERCC6L, ERN1, FAM20B, FAM76A, FAM90A1, FASTKD2, FFAR3, FGF21, FKBP1A, FKBP4, FLJ11292, FLJ20712, FLJ42627, FRAS1, FUBP1, FUT9, GABRB1, GAST, GATC, GEMIN2, GEMIN8, GFOD2,
GIMAP4, GJA5, GNAT2, GON4L, GPC1, GPLD1, GPR21, GPR4, GPR75, GPX5, GRM5, GRPEL1, GTF2H2B, H2AX, HADHB, HCRTR2, HDGFL3, HMGN5, HSD17B1, HSPA4, HSPB3, HYDIN, ICOSLG, IDS, IKZF1,
IL12RB1, INSIG1, INSL5, INSL6, ITGA5, KCND3, KHDC1L, KIAA0509, KIAA0753, KIF18B, KIF5A, KIR2DS4, KLF8, KLHL12, KLHL35, KRT38, KRTAP1-3, KRTAP4-7, KRTAP9-9, LCN2, LENEP, LINS1, LMAN1L, LOC100131298, LOC647070,
LRTM1, LYRM2, MAGEA10, MAML1, MAP3K10, MAPK8IP1, MAPKAPK5-AS1, MASP1, MATR3, MBTD1, MCM3AP, MED25, MIP, MLLT1, MMACHC, MMP17, MMRN2, MPP2, MRPS18C, MRTO4, MSANTD2, MSMB, MTERF4, MUTYH, MZB1,
NALF1, NAP1L3, NBR1, NCBP1, NEU3, NEUROD6, NGLY1, NLGN3, NLK, NMI, NPAS2, NPY1R, NRSN2, NUDT1, NUP155, NXPH4, OIP5, OR10J1, OR3A1, ORC4, P2RX1, PACC1, PCDHA9, PCNT, PDE6A,
PDGFD, PDZRN4, PERP, PGAM2, PHEX, PI15, PIK3R5, PLA2G2F, PLIN2, PLP2, PMFBP1, POU6F2, PPBPP2, PPP1R37, PPP2R5C, PPY, PRKAG2, PSMD12, PTPRN2, PTTG1IP, RAB38, RAD54B, RANBP17, RASL12, RBX1,
RGS20, RIOK3, RLBP1, RPAP3, RPE65, RPF1, RPL30, RRAGB, RRN3P1, RSU1, RUFY3, SCRT1, SETDB1, SLC1A3, SLC39A1, SLC49A3, SLC7A2, SMNDC1, SNRPF, SORBS3, SOX1, SP140L, SPAG9, SQOR, ST7,
ST8SIA5, STX8, TAC3, TAS2R3, TASL, TBL1Y, TBXA2R, TDG, TEX41, TFAP2A, THAP3, TIPRL, TLR2, TMEM11, TNFRSF8, TNNI3, TP73, TRIB1, TRIM23, TRIT1, TRPV5, TTC4, TUB, TUBA3D, TUSC2,
UBA6, UBC, UBE2B, UPF1, UPK2, USP46, VPS50, VWA1, WDR7, YIPF4, ZFAND3, ZFHX4, ZNF221, ZNF226, ZNF287, ZNF304, ZNF322P1, ZNF440, ZNF471, ZNF557, ZNF606, ZNF613, ZNF770, ZNF839, ZW10

Down-regulated or lower (300):
AAR2, ACADS, ADAM28, ADARB1, ADGRE5, AKR1A1, AKTIP, AOC2, AP5S1, APOM, ARAP2, ARHGAP24, ARHGAP28, ARHGEF11, ARID3A, ATF7IP, ATP6V0A4, ATP6V1G1, AVPR2, B3GALT5, B4GALT7, BAIAP2L2, BMP1, BORCS6, BRSK2,
BTK, C14orf93, C1orf159, C2CD5, CAPN11, CAT, CCDC134, CCDC25, CCDC93, CCN6, CD1A, CD36, CD37, CDC14B, CDK13, CDK5R2, CEMIP2, CERS4, CFAP410, CFL1, CHRNE, CHST3, CIAPIN1, CLCN7, CLDN16,
CLN6, CLTC, CNTN6, COA1, CORO7, CPS1, CROCCP2, CTSD, CUEDC1, CXADR, CYP2A7P1, DDX46, DECR2, DENND2A, DHRS1, DIXDC1, DMP1, DNAJC12, DNAJC22, DNAJC9, DNASE1, DYRK1A, DYRK2, EBP, ELAVL1,
EMILIN1, EMP1, EPHX3, ERMAP, EVX1, EXOSC9, F2RL3, FAM222B, FAM3A, FGF3, FGF8, FGFR1, FMO6P, FOXC2, FZD9, GATA3, GBA1LP, GCA, GFER, GIPC1, GIPR, GIT1, GLP1R, GNE, GNS,
GOLIM4, GP5, GP6, GPC5, GPR25, GPR32, GPR45, GRHPR, GRINA, GRN, GRTP1, GTF2F2, GYPB, HAND2, HCN2, HCRT, HDAC7, HIF1A, HLA-DRB4, HLCS, HNF1A, HNMT, HOOK2, HOXD12, HTR7,
IDH1, IFI35, IFNA2, IGF2-AS, IGHG1, JAK3, KCNK10, KCNQ4, KCTD2, KDELR3, KIAA1661, KLF17P1, KLF6, KLK12, KPTN, KRT19P2, KRT84, KRTAP5-9, LDAF1, LDHC, LIMK1, LINC00652, LMAN2, LMO7, LOC100507424,
LOC100508797, LRRC8E, LTB4R, LUC7L, MAF, MED9, METTL3, MFAP3, MGAT3, MIR600HG, MMP20, MPG, MPZL1, MRE11, MROH9, MYLK3, NACA, NACA2, NAGA, NAGLU, NAP1L1, NGF, NIN, NKX6-1, NME1,
NPAS1, NSMCE4A, NTN3, NUDCD3, NUDT7, OPRL1, OR2H2, OR3A2, OR51E2, ORC5, OS9, OSBPL7, OTUD7B, OXA1L, OXCT2, P3H1, P3H4, PCBP2, PCDHGA11, PDIA2, PEG10, PFKFB2, PGRMC2, PIP4K2C, PIWIL1,
PKD2L2, PLCG1, PLXDC1, POFUT2, POLA1, PPFIA4, PPT1, PRDM8, PRSS21, PRSS22, PSG4, PSPN, RAB8B, RALGPS1, RANBP10, RAPSN, RASGRF1, RAX, RBM15, RBP3, RGS11, RHBDD3, RNF126P1, RNF19A, ROM1,
RPIA, RPL22, RPS20, RPS4Y1, RPS6, RRP1, SAFB, SCN5A, SERGEF, SGSM3, SIGLEC8, SIX5, SLC17A3, SLC18A1, SLC1A5, SLC26A1, SLC26A10P, SLC2A11, SLC34A1, SLC4A2, SLC6A2, SMG5, SMIM2, SMO, SMPDL3A,
SNRNP70, SNTB2, SPATA20, SPIDR, SPINT2, SRRT, ST8SIA4, SUGCT, SYP, TCF15, TEAD3, THNSL1, THTPA, TIMELESS, TMEM151B, TMEM222, TMEM238L, TMPRSS11D, TMUB2, TNK2, TOM1, TOP3B, TP53AIP1, TPD52, TRGV5,
TRIM16, TRIM9, TTLL3, TUBD1, TXNRD2, U2SURP, UBXN6, UNC5B, USH1C, USH2A, VASH1, VASH2, VCP, WAC, WDR11, WDR59, WNT4, XPA, ZBP1, ZBTB14, ZNF3, ZNF500, ZNF556, ZNF821, ZSCAN16
